# ERK5-IN-2_C-33 A

Organism: Homo sapiens
Source: Harmonizome dataset Tahoe Therapeutics Tahoe 100M Perturbation Atlas
Set type: drug perturbation
Association: gene-drug perturbation associations by differential expression of gene following drug perturbation
Measurement: gene expression by RNA-seq

ERK5-IN-2 perturbation in C-33 A cell line (Tahoe Therapeutics)

Increased expression (100):
- EEF2 (eukaryotic translation elongation factor 2)
- COL5A2 (collagen type V alpha 2 chain)
- SEMA3D (semaphorin 3D)
- ZNF608 (zinc finger protein 608)
- NR4A3 (nuclear receptor subfamily 4 group A member 3)
- JMJD1C (jumonji domain containing 1C)
- EEF1A1 (eukaryotic translation elongation factor 1 alpha 1)
- USP9X (ubiquitin specific peptidase 9 X-linked)
- KMT2C (lysine methyltransferase 2C)
- GBE1 (1,4-alpha-glucan branching enzyme 1)
- RAD51B (RAD51 paralog B)
- LRBA (LPS responsive beige-like anchor protein)
- UBR5 (ubiquitin protein ligase E3 component n-recognin 5)
- DST (dystonin)
- RBPJ (recombination signal binding protein for immunoglobulin kappa J region)
- SOX5 (SRY-box transcription factor 5)
- TOX (thymocyte selection associated high mobility group box)
- ERO1A (endoplasmic reticulum oxidoreductase 1 alpha)
- PCBP2 (poly(rC) binding protein 2)
- USP34 (ubiquitin specific peptidase 34)
- EIF2AK2 (eukaryotic translation initiation factor 2 alpha kinase 2)
- NFAT5 (nuclear factor of activated T cells 5)
- SYNE2 (spectrin repeat containing nuclear envelope protein 2)
- NBEAL1 (neurobeachin like 1)
- JARID2 (jumonji and AT-rich interaction domain containing 2)
- MLLT10 (MLLT10 histone lysine methyltransferase DOT1L cofactor)
- NFIA (nuclear factor I A)
- ARIH1 (ariadne RBR E3 ubiquitin protein ligase 1)
- ZSWIM6 (zinc finger SWIM-type containing 6)
- UBR4 (ubiquitin protein ligase E3 component n-recognin 4)
- CTNNA2 (catenin alpha 2)
- ARID2 (AT-rich interaction domain 2)
- RERE (arginine-glutamic acid dipeptide repeats)
- ADGRG6 (adhesion G protein-coupled receptor G6)
- P4HA1 (prolyl 4-hydroxylase subunit alpha 1)
- ERBB4 (erb-b2 receptor tyrosine kinase 4)
- SPTAN1 (spectrin alpha, non-erythrocytic 1)
- ATP11A (ATPase phospholipid transporting 11A)
- PFKFB3 (6-phosphofructo-2-kinase/fructose-2,6-biphosphatase 3)
- EGLN1 (egl-9 family hypoxia inducible factor 1)
- NALF1 (NALCN channel auxiliary factor 1)
- ZNF638 (zinc finger protein 638)
- DYRK1A (dual specificity tyrosine phosphorylation regulated kinase 1A)
- ERC1 (ELKS/RAB6-interacting/CAST family member 1)
- CABIN1 (calcineurin binding protein 1)
- PTK2 (protein tyrosine kinase 2)
- EXT1 (exostosin glycosyltransferase 1)
- ZNF292 (zinc finger protein 292)
- CHD7 (chromodomain helicase DNA binding protein 7)
- AUTS2 (activator of transcription and developmental regulator AUTS2)
- IGF2BP3 (insulin like growth factor 2 mRNA binding protein 3)
- SPTBN1 (spectrin beta, non-erythrocytic 1)
- KDM2A (lysine demethylase 2A)
- QKI (QKI, KH domain containing RNA binding)
- SMYD3 (SET and MYND domain containing 3)
- ESYT2 (extended synaptotagmin 2)
- DDX3X (DEAD-box helicase 3 X-linked)
- POLR2A (RNA polymerase II subunit A)
- RPL3 (ribosomal protein L3)
- KDM6A (lysine demethylase 6A)
- NGLY1 (N-glycanase 1)
- SIK3 (SIK family kinase 3)
- EIF4B (eukaryotic translation initiation factor 4B)
- DNAJC1 (DnaJ heat shock protein family (Hsp40) member C1)
- KIF1B (kinesin family member 1B)
- ATRN (attractin)
- SEMA3C (semaphorin 3C)
- NCKAP1 (NCK associated protein 1)
- MED13L (mediator complex subunit 13L)
- KMT2E (lysine methyltransferase 2E (inactive))
- RLF (RLF zinc finger)
- PPP1R15A (protein phosphatase 1 regulatory subunit 15A)
- MCL1 (MCL1 apoptosis regulator, BCL2 family member)
- DYNC1H1 (dynein cytoplasmic 1 heavy chain 1)
- HELZ (helicase with zinc finger)
- MATR3 (matrin 3)
- HSPA8 (heat shock protein family A (Hsp70) member 8)
- KDM3A (lysine demethylase 3A)
- CELF2 (CUGBP Elav-like family member 2)
- CDC73 (cell division cycle 73)
- IGF2BP2 (insulin like growth factor 2 mRNA binding protein 2)
- RTN4 (reticulon 4)
- EIF4G2 (eukaryotic translation initiation factor 4 gamma 2)
- ATAD2 (ATPase family AAA domain containing 2)
- PHLPP1 (PH domain and leucine rich repeat protein phosphatase 1)
- ARFGEF3 (ARFGEF family member 3)
- RALGAPA1 (Ral GTPase activating protein catalytic subunit alpha 1)
- DDX5 (DEAD-box helicase 5)
- DHX15 (DEAH-box helicase 15)
- NPM1 (nucleophosmin 1)
- GYS1 (glycogen synthase 1)
- EIF2S3 (eukaryotic translation initiation factor 2 subunit gamma)
- BACH2 (BACH transcriptional regulator 2)
- WNK1 (WNK lysine deficient protein kinase 1)
- RPL13A (ribosomal protein L13a)
- PEAK1 (pseudopodium enriched atypical kinase 1)
- HNRNPR (heterogeneous nuclear ribonucleoprotein R)
- ZFAND3 (zinc finger AN1-type containing 3)
- HNRNPA1 (heterogeneous nuclear ribonucleoprotein A1)
- PHF21A (PHD finger protein 21A)

Decreased expression (100):
- SLIT2 (slit guidance ligand 2)
- GAPDH (glyceraldehyde-3-phosphate dehydrogenase)
- HSP90B1 (heat shock protein 90 beta family member 1)
- HSPA5 (heat shock protein family A (Hsp70) member 5)
- NPAS3 (neuronal PAS domain protein 3)
- TMSB10 (thymosin beta 10)
- RPS21 (ribosomal protein S21)
- CTNNA3 (catenin alpha 3)
- HSPD1 (heat shock protein family D (Hsp60) member 1)
- NR5A2 (nuclear receptor subfamily 5 group A member 2)
- MTHFD1L (methylenetetrahydrofolate dehydrogenase (NADP+ dependent) 1 like)
- SOX4 (SRY-box transcription factor 4)
- RPS24 (ribosomal protein S24)
- PTMA (prothymosin alpha)
- ACTG1 (actin gamma 1)
- HSP90AA1 (heat shock protein 90 alpha family class A member 1)
- HMGB1 (high mobility group box 1)
- RPS8 (ribosomal protein S8)
- RPL27A (ribosomal protein L27a)
- NRG1 (neuregulin 1)
- OSBPL10 (oxysterol binding protein like 10)
- RPL34 (ribosomal protein L34)
- RPL28 (ribosomal protein L28)
- PRKDC (protein kinase, DNA-activated, catalytic subunit)
- RSL1D1 (ribosomal L1 domain containing 1)
- RPLP2 (ribosomal protein lateral stalk subunit P2)
- HMGA1 (high mobility group AT-hook 1)
- MSH4 (mutS homolog 4)
- PFN1 (profilin 1)
- MYL12B (myosin light chain 12B)
- SLC5A3 (solute carrier family 5 member 3)
- TBC1D22A (TBC1 domain family member 22A)
- PLEKHG1 (pleckstrin homology and RhoGEF domain containing G1)
- IMMP2L (inner mitochondrial membrane peptidase subunit 2)
- TENM2 (teneurin transmembrane protein 2)
- ESF1 (ESF1 nucleolar pre-rRNA processing protein)
- GARS1 (glycyl-tRNA synthetase 1)
- NAP1L1 (nucleosome assembly protein 1 like 1)
- PABPN1 (poly(A) binding protein nuclear 1)
- RPS15 (ribosomal protein S15)
- CCT6A (chaperonin containing TCP1 subunit 6A)
- RPL35A (ribosomal protein L35a)
- RPLP1 (ribosomal protein lateral stalk subunit P1)
- TAS2R14 (taste 2 receptor member 14)
- RPL38 (ribosomal protein L38)
- ANKRD1 (ankyrin repeat domain 1)
- IARS1 (isoleucyl-tRNA synthetase 1)
- SALL4 (spalt like transcription factor 4)
- IGF2 (insulin like growth factor 2)
- GTPBP4 (GTP binding protein 4)
- SOX2 (SRY-box transcription factor 2)
- NOLC1 (nucleolar and coiled-body phosphoprotein 1)
- ATM (ATM serine/threonine kinase)
- RPS29 (ribosomal protein S29)
- KPNB1 (karyopherin subunit beta 1)
- S100A9 (S100 calcium binding protein A9)
- PMS1 (PMS1 homolog 1, mismatch repair system component)
- SCG2 (secretogranin II)
- RPL18 (ribosomal protein L18)
- MTAP (methylthioadenosine phosphorylase)
- NARS1 (asparaginyl-tRNA synthetase 1)
- ZRANB3 (zinc finger RANBP2-type containing 3)
- LRPPRC (leucine rich pentatricopeptide repeat containing)
- UGGT2 (UDP-glucose glycoprotein glucosyltransferase 2)
- VDAC1 (voltage dependent anion channel 1)
- EIF4G3 (eukaryotic translation initiation factor 4 gamma 3)
- RPL27 (ribosomal protein L27)
- RPS19 (ribosomal protein S19)
- RPS10 (ribosomal protein S10)
- DDX46 (DEAD-box helicase 46)
- NOP56 (NOP56 ribonucleoprotein)
- RPL9 (ribosomal protein L9)
- KIAA0753 (KIAA0753)
- RBM28 (RNA binding motif protein 28)
- RPL5 (ribosomal protein L5)
- XRCC5 (X-ray repair cross complementing 5)
- THBS1 (thrombospondin 1)
- CLNS1A (chloride nucleotide-sensitive channel 1A)
- S100A10 (S100 calcium binding protein A10)
- NT5C2 (5'-nucleotidase, cytosolic II)
- SLC7A1 (solute carrier family 7 member 1)
- NUDCD1 (NudC domain containing 1)
- RPS5 (ribosomal protein S5)
- HMGA2 (high mobility group AT-hook 2)
- ATP9A (ATPase phospholipid transporting 9A)
- ATXN10 (ataxin 10)
- ZNF33A (zinc finger protein 33A)
- GNL3 (G protein nucleolar 3)
- CCDC138 (coiled-coil domain containing 138)
- RPS27A (ribosomal protein S27a)
- RPL31 (ribosomal protein L31)
- THOC2 (THO complex subunit 2)
- CADM2 (cell adhesion molecule 2)
- LARS1 (leucyl-tRNA synthetase 1)
- PDCD11 (programmed cell death 11)
- ENOSF1 (enolase superfamily member 1)
- HAUS6 (HAUS augmin like complex subunit 6)
- VPS37A (VPS37A subunit of ESCRT-I)
- SRP72 (signal recognition particle 72)
- MAP4 (microtubule associated protein 4)
